Organism: Mus musculus
Source: Enrichr library RNAseq Automatic GEO Signatures Mouse
Set type: genes differentially expressed between conditions of a GEO RNA-seq study

Up-regulated or higher (250):
9930022D16Rik, Abcg1, Abcg3, Abi3, Abl1, Abr, Acer3, Acp2, Acp5, Actg1, Actr3, Adam17, Adam19, Adam8, Adgrg5, Alas1, Aldh1b1, Amz1, Anxa3, Apbb1ip, Apobr, Apol7c, Arhgap27, Arl11, Arl4c,
Arl5c, Arpc1b, Arpc5, Asb2, Axl, B3gnt8, BC028528, Bcl2a1a, Bcl2a1d, Bhlhe40, Bin2, Cadm1, Capza2, Castor1, Ccr1, Cd244a, Cd300a, Cd300c2, Cd72, Cebpa, Cib1, Ciita, Cnpy3, Csf2ra, Csf2rb,
Csf2rb2, Ctss, Ctsz, Cxcl16, Cyp4f18, Cyria, Cyrib, Daglb, Depdc7, Dgat2, Dna2, Dnase1l3, Dock4, Dpep2, Dpp7, Dpys, Dtx4, Dusp2, Dusp6, Elmo2, Emb, Engase, Ermap, Evl, Exoc6,
Extl3, F11r, Fam234b, Fgr, Fth1, Gbp3, Gbp8, Gdi2, Gm2a, Gna13, Gng10, Gngt2, Gpr137b, Gpr141, Gpr35, Grk3, Gsap, Gsto1, H2-DMb1, H2-M2, Haus8, Havcr2, Hcls1, Hic1, Hjurp,
Hnrnpll, I830077J02Rik, Ifi30, Ifnar1, Ifngr2, Igsf8, Il1a, Il1b, Il1rn, Ipo13, Irak2, Irf8, Itga9, Itgav, Jaml, Klc4, Klra2, Klrb1b, Lgals3, Lgals9, Tgs1, Lpar6, Lrch1, Lrrfip1, M6pr,
Map3k14, Matk, Mcub, Mfsd12, Mgat4a, Mmp12, Mmp13, Mmp14, Mpeg1, Ms4a4c, Msn, Psap, Mtus1, Myd88, Mylip, Myo1g, Myo9b, Naaa, Nadk, Naga, Nbeal2, Nceh1, Ncf4, Nedd4l, Nfkbie,
Nmt1, Nr1h3, Nr4a1, Nucb2, Ocstamp, Olfml3, Osgin1, Otulinl, P2ry10b, Pacc1, Pgap2, Pgs1, Pik3cb, Pilra, Pilrb1, Pilrb2, Pitpnm1, Pkib, Plaur, Plbd1, Plk3, Plxdc1, Pmaip1, Pnp, Pnpla7,
Ppm1h, Ppt2, Prdx5, Mbp, Prkar1b, Prkcd, Pstpip1, Tep1, Ptgs1, Ptpn6, Pxdc1, Pygl, Rab11fip1, Rab32, Rap2a, Rasgrp1, Rgs1, Rgs2, Rhog, Rin3, Rnf149, Rogdi, Runx3, Sash3, Sat1,
Scimp, Sema4d, Sephs2, Sgk1, Spp1, Sh2b2, Sh2d1b1, Sh3bp1, Slc15a4, Smad7, Smim3, Soat1, Socs6, Sorl1, Spint1, Src, Sumf1, Taok3, Tbc1d10a, Tbc1d9, Tcn2, Tgfbi, Tgfbr1, Tifab, Tlr12,
Tmem268, Tmem37, Tmem50b, Tmem51, Tmem86a, Tmsb4x, Tnfaip2, Tnfrsf21, Tnip3, Tns4, Tspan33, Twf2, Ubl3, Ucp2, Vopp1, Wdr81, Ywhah, Zc3h12a, Zdhhc13, Zfp36l2, Zfp385a, Zfp472, Zfp819, Zmynd15, Zyx

Down-regulated or lower (250):
Abhd8, Ccr10, Adamdec1, Adgrl2, Alad, Anapc5, Arfgap3, Atosa, Atp1b1, Atp2a3, B3gnt9, Bbln, Bcar3, Bgn, Bhlha15, Btd, C1s1, Capn5, Cbx7, Ccdc80, Cd28, Cd320, Cd55, Cd79a, Cd79b,
Cdk5rap3, Chpf, Chrnb1, Ckap4, Cmah, Cope, Copz2, Coxfa4, Cped1, Creb3l2, Creld2, Crispld2, Crtap, Csprs, Ctla4, Cxcl12, Cyfip2, Dcn, Ddost, Dennd5b, Derl3, Desi1, Dkk3, Dnajb11, Dnajc3,
Dnm3, Dusp4, Dyrk3, Eaf2, Edem1, Edem2, Efemp1, Ell2, Enpp1, Epcam, Ergic1, Erlec1, Faah, Fas, Fbln1, Fkbp11, Fkbp2, Foxo1, Fut8, Gask1b, Gem, Gimap1, Gimap6, Gimap7, Glcci1,
Gm8818, Gmppa, Gmppb, Gne, Gorasp2, Gpx3, Gsn, H13, H2bc11, Hid1, Hip1r, HIST1H2AP, Hsd11b1, Hsp90b1, Ift20, Igha, Ighg2b, Ighv1-19, Ighv1-55, Ighv1-62-2, Ighv1-66, Ighv4-1, Ighv8-12, Ighv8-8, Igkc,
Igkv1-110, Igkv1-117, Igkv10-96, Igkv12-46, Igkv4-53, Igkv4-55, Igkv4-57-1, Igkv4-68, Igkv4-72, Igkv5-43, Igkv6-15, Igkv6-20, Igkv6-23, Igkv8-21, Iglc1, Iglv2, Impdh1, Inpp1, Insl6, Iqcb1, Irf4, Isg20, Itm2a, Jchain, Kcnn4,
Kdelr1, Kdelr2, Kdelr3, Klhdc2, Krtcap2, Larp1b, Lax1, Lman1, Lrrc59, Lum, Ly6c2, Ly6d, Ly6e, Man1b1, Manea, Mars1, Me3, Mfap4, Miga1, Mgat1, Mrpl57, Msi2, Mtdh, Mzb1, Nans,
Nucb1, Nuggc, Osbpl3, Osbpl5, Pafah1b3, Pdia4, Phgdh, Pim2, Plcd3, Plekhh3, Plpp5, Pls1, Pml, Pou2af1, Ppp3cc, Prdx4, Prelp, Prkd2, Prr5, Prrc1, Psip1, Ptges, Ptprcap, Pmp22, Pycr1,
Pycr2, Qpctl, Rab3d, Rabgap1l, Ralgps2, Rarres2, Rcn3, Rexo2, Rpn1, Rrm2, Sdc1, Sdc2, Sec11c, Sec24d, Sec61a1, Sec61b, Sel1l, Selenos, Serinc5, Serpina3n, Serping1, Sfrp1, Sgpp2, Sil1, Slain1,
Slc1a4, Slc35b1, Slc39a7, Slc43a1, Slc66a3, Slpi, Smpd1, Spcs1, Spcs2, Spcs3, Spint2, Srm, Srp9, Srpra, Srprb, Ssr2, Ssr4, St14, St6gal1, Stt3b, Tcf21, Tcf3, Tcf4, Tmem154, Tmem214,
Tmem248, Tnfrsf13b, Tnfrsf17, Tpst1, Trabd, Traf4, Tram2, Trp53i11, Trp53inp1, Tubb4b, Txndc11, Txndc5, Uba5, Ube2j1, Ubr3, Vars1, Vpreb3, Wfs1, Wipi1, Xbp1, Yars1, Yipf2, Yipf5, Zfp280b, Zfp296

Gene set: Low Input Gpr35-Positive Negative GSE131858 1
Study: GSE131858
